7d BDZ
Rattus norvegicus, Enrichr library TG GATES 2020

Set type: genes differentially expressed in rat or human cells and tissues after a compound
Resource: https://toxico.nibiohn.go.jp/english/

Genes (121):
Abhd2 Acmsd Acot1 Acot2 Acot3 Acox2 Acsm5 Actc1 Acvr1 Adh1c Adh4 Adh7 Aig1 Akr7a3 Aldh1a1 Aldh1a7 Aldh1b1 Ammecr1l Ano7 Anxa7 Apoa4 Arpp19 Ccdc167 Ccdc77 Ccnl2
Cd63 Cidea Crat Crem Crot Crybg2 Csrp1 Cyfip2 Cyp2j4 Cyp4a1 Cyp4a8 Decr1 Decr2 Dimt1 Dyrk2 Ech1 Eci1 Ehhadh Ephx1 Errfi1 Evc Extl1 Foxh1 Galnt1 Glyatl2
Golt1a Gprasp3 Gpt Gsr Gsta3 Gulo H2-q7-ps1 Hadhb Hdc Hibch Hsdl2 Hycc2 Ilf3 Irs3 Isg20 Klf9 Lancl1 Laptm4b LOC100909928 LOC100912031 LOC102555400 Lox Lrp3 Lyz2 Mafb
Me1 Mfsd2a Mmd2 Nbn Nfkbiz Ogt Pabpn1 Pck1 Pdzrn3 Pex11a Pklr Prtg Pter Rbm39 Rbp1 Rexo4 Rhof RT1-CE1 RT1-CE16 RT1-CE5 RT1-Db1 Rt1-ec2 RT1-T24-4 Rtn4 Rtp3
Sez6 Slc25a25 Slco1a4 Snx10 Spag9 Spin2b Spmip11 Stac3 Ston2 Tatdn3 Tkfc Tusc3 Ugt2b1 Ugt2b34l1 Vnn1 Vps37b Wsb1 Yars2 Zfp90 Zscan5b Zwint
